permethrin DB04930 rat GSE7955 sample 3417
Rattus norvegicus, Enrichr library Drug Perturbations from GEO

Study: GSE7955
Set type: genes differentially expressed after treatment with a drug or compound
Resource: http://www.ncbi.nlm.nih.gov/geo/

Up-regulated or higher (308):
A2m Abcc8 Abcg2 Abhd10 Abtb1 Acy3 Adam10 Adam22 Adamts4 Adgre1 Adpgk Adrb2 Afm Agps Akr7a2 Alas1 Alas2 Aldh3b2 Alkbh2 Alox15 Anxa4 Arl16 Arl2 Armc6 Arpin
Arpp19 Asah2 Asb13 Atf2 Avp B3galt5 Bag4 Bckdk Cacnb4 Camk1g Camlg Cbr3 Ccdc28b Ccn4 Ccnq Cd320 Cdc27 Cdk5r1 Cers2 Cga Chst8 Cish Cln5 Cmss1 Cmtm7
Coa4 Cobll1 Commd1 Commd6 Cox6a2 Cryab Crybb1 Cst6 Ctrc Ctu1 Cyp27a1 Cyp4f1 Cys1 Degs2 Dera Dhcr7 Dmac1 Dnajb6 Dnph1 Dr1 Dsel Dtwd2 Dusp15 Dync2h1 Ebpl
Eef1akmt1 Egfl8 Eif2d Emx1 Endod1 Eno3 Enpp6 Entpd3 Ercc8 Evi2a Fah Fam53a Far1 Fbxo27 Fbxw17 Fbxw9 Fcho2 Fdxr Fundc1 Gemin4 Gjb1 Gli4 Gnb1l Golph3 Gpr26
Gpr62 Gpr83 Grin2b Grm7 Gsr Hcfc2 Hhatl Hmox1 Ifngr2 Ift27 Ift80 Igfbp6 Ilf3 Inka1 Kcnj10 Kcnk12 Kcnk4 Kcns1 Kcns3 Klhl20 Lancl1 Larp6 Lgi1 Lgr4 Lmbr1
Hbbl1 Abcc9 LOC100362920 LOC100911349 LOC100912205 LOC257642 Hba-a3 Rbbp4 Hbb-bt Smim13 Tmem215 Uqcc6 Lrif1 Lrrc57 Lrrc8c Lurap1l Lxn Lztfl1 Magt1 Mbip Med11 Med30 Med8 Mef2c Mettl1
Mob2 Mogat1 Moxd1 Mrpl34 Mrtfa Msra Mthfd1l Mustn1 Myc Myl4 Ncam2 Necab1 Nek1 Nelfcd Nip7 Nln Nmnat3 Nod1 Npy1r Nqo2 Nr2c2 Nrros Nrsn2 Nts Nutf2
Ocm Olfm3 Oxt P2ry12 Pabir1 Pafah1b3 Parp8 Pcdh20 Pdcd2l Pdcl Pdlim3 Pdyn Pef1 Peli3 Pex11b Pgls Pik3r1 Pkmyt1 Plpp2 Pnlip Polr1c Polr1h Polr2j Ppp1r14a Ppp2r3c
Ppp6c Prepl Prkaa1 Prr15 Prrc1 Psmf1 Psrc1 Ptk2b Pvalb Qpctl Rabepk Rae1 Ramp3 Rangrf Rassf5 Rbm22 Rc3h2 Reep6 Retsat Rfc3 Rfng RGD1306928 Kiaa1958 Samd9 C8h11orf71
Cfap77 C10h17orf58 Elp4 Chmp1b2 Rnf122 Zfp26 Rpa3 Rpusd1 Scn2b Sdf2l1 Sec22a Selenon Serf1 Serpinb6a Sgcb Slc25a19 Slc33a2 Slc35a2 Slc35b2 Slc35d3 Slc5a11 Slc5a7 Slco3a1 Slitrk3 Smad3
Smc6 Snx14 Snx15 Spock3 Ssr1 Stard3 Sult1d1 Syt1 Syt12 Tac3 Taf1b Tbc1d19 Tbcc Tbr1 Tcf7 Tent2 Tgfbi Thap7 Them4 Tlcd1 Tle1 Tm7sf2 Tmco6 Tmem119 Tmem158
Tmem33 Tmem47 Tmem53 Tmem63a Tnfrsf11b Tnnc2 Tppp3 Tprn Trim45 Trpc3 Trpc4 Ttyh2 Uba5 Ube2g1 Ube2j1 Uqcc5 Usp43 Utp11 Wbp11 Wdr18 Wdr70 Whamm Xiap Xk Yaf2
Zc3h6 Zfp280d Zfp654 Zfp688 Zfp94 Zkscan1 Znhit3 Znrd2

Down-regulated or lower (292):
Aass, Abcc1, Ablim3, Acin1, Acsbg1, Acsf2, Adgrb2, Adra2c, Aebp1, Agap1, Ago2, Ahi1, Akap8l, Aldh1a2, Ankrd10, Ankrd27, Ankrd33b, Anp32a, Aplp1, Apol9a, Arc, Arhgef16, Arhgef18, Arhgef3, Arl4d,
Asphd1, Atf5, Bcas1, Birc2, Btg1, Cacnb3, Cacng5, Cacng8, Cadm1, Calb2, Calml4, Camk2a, Castor2, Cbs, Ccdc30, Ccdc85b, Ccn2, Ccnd2, Cdh22, Cdhr1, Celsr1, Chd3, Chi3l1, Clasrp, Cldn2,
Clk1, Cnih2, Cnot12, Cntnap1, Cog3, Cotl1, Cplx2, Cspg5, Ctss, Cwc25, Dctn1, Ddn, Ddx42, Dgkg, Dhx35, Dlgap3, Dlgap4, Dlx1, Dmtf1, Dnaja3, Doc2g, Dusp1, Dusp5, Dusp6, Egr1,
Egr2, Eml2, Enpp2, Enpp4, Eomes, Epn1, Etv5, Evpl, Eya2, F3, F5, Fam107a, Fam227a, Fos, Fosb, Fzd2, Gas2l1, Gatad2b, Gba2, Gcnt1, Gigyf1, Glt8d1, Glud1, Gnai2, Gpatch4,
Gpsm1, Grik5, Grin1, Grin2c, Hipk2, Hnf1b, Hnrnpul1, Hyou1, Idi1, Ier2, Ifrd1, Igfbp2, Iqsec3, Irf3, Itprid2, Jakmip2, Jph3, Junb, Kif1a, Kif5a, Kifc2, Klf10, Klf4, Limch1, Lmod1,
LOC100125365, Dscam, LOC100361136, LOC100362543, Adgra2, Rhoxf9l1, LOC100365221, LOC100910396, LOC100910573, LOC100911285, LOC100912093, Ube3al1, LOC100912222, LOC100912383, LOC100912446, Fcgr2al1, LOC679630, Nom1, LOC683399, LOC685771, C19h16orf46, Zfp106, Ube2r2, Lrrc37a, Lyve1,
Map1a, Marf1, Mdk, Mfap4, Mfrp, Mia3, Mis18a, Mlh1, Mprip, Msl1, Mtcl2, Mx2, Myrip, Mzt1, Nbl1, Ncam1, Nelfe, Net1, Nfic, Nfil3, Nmb, Nr4a1, Nr4a3, Nrxn2, Ntrk2,
Ntrk3, Nucleolin, Nudt3, Pa2g4, Pag1, Parg, Pax6, Pbx3, Pfkl, Pianp, Pkd1, Pnma8b, Pnpla1, Polr2h, Pou2f1, Ppp1cb, Ppp1r3c, Ppp1r9b, Prim1, Prrc2a, Prss23, Prune2, Psmg3, Ptpro, Pxmp4,
R3hdm2, Jhy, Insyn1, Gtpbp4, Meg3, Rims1, Rnf10, Rpap3, Rpl17, Rpl21, Rpl22l1, Rpl5, Rpl9, Rsu1, RT1-N1, S100a5, S100pbp, Scara5, Scn3a, Scn3b, Sfxn5, Sh3bgrl, Shank3, Shisa3, Shisa8,
Sik1, Slc12a3, Slc13a3, Slc17a7, Slc28a2, Slc44a2, Slc4a2, Slc51a, Slc6a11, Slc6a6, Slco1a5, Smurf2, Snhg11, Snrnp48, Sostdc1, Sparc, Spata19, Spp1, Spry3, Srcap, Srrm2, Ssbp3, Stab1, Stac2, Stk4,
Ston2, Stx1b, Svop, Syne2, Taf15, Tbccd1, Tcerg1l, Tfrc, Tgfbr2, Th, Timp3, Tmem243, Tmod2, Tnik, Tnr, Tp53i11, Tpsab1, Tpt1, Trak2, Trh, Trit1, Trnp1, Tsc2, Tsn, Tspan12,
Tspan3, Ttr, Ttyh1, Ubn2, Unc13c, Usp33, Wdfy1, Wdr13, Yif1a, Zbtb41, Zeb1, Zfp365, Zfp385a, Zfp597, Zhx3, Zkscan3, Zmiz2
